# CPC012 VCAP 24H-vu0418946-2-10.0

Organism: Homo sapiens
Source: Enrichr library LINCS L1000 Chem Pert
Set type: genes differentially expressed after treatment with a drug or compound
Resource: https://clue.io/

Up-regulated or higher (203):
HADHA, EPAS1, LONP2, RGS5, ANO2, SNCA, CLN5, CCND1, CD24, NFKBIA, CDC25B, ADRB3, TLCD3A, ADCY2, ACVR1, MARCKS, HHEX, NPR2, CETN1, RBCK1, CDHR1, CRHR1, ELP3, ERLIN1, DCAF11,
MBOAT7, HOXB8, NOX5, CTTN, HIP1R, BMP3, CSF3R, HSD17B11, EDEM3, SMYD3, CFH, XPNPEP2, PPP1R17, ABCA4, DCAF8, CD40, GHR, ANK1, RREB1, CD81, UBAP2L, ATP2B3, ENPP1, CERS4, NPEPL1,
KCNJ12, CD55, ATXN3, COCH, NPM1, PTPN22, AK2, ADH5, RAP1GAP, GOLGA2, ANO1, STX1A, ZFAND5, NKAPD1, PPP1R14B, IDH2, CACNG5, PTGDR, ANKRA2, NABP1, ASMT, HNRNPA3, PPP2R5D, IQGAP1, JUN,
TMEM230, P2RY2, DDB1, RBM15B, PAX4, ECHS1, FGA, NOX4, ATP6V0E1, FAIM, TDRD3, PPP6R1, ATP13A3, APMAP, TANK, P2RY14, ABAT, CCDC92, CALU, DPF2, GRN, FOXG1, CACNA1I, DENND5B, CYP4F11,
HLA-DRA, FBXO41, MEST, ADCYAP1, PTPN13, SORBS3, PEX5, ATXN1, DCAF10, RNF19A, COLGALT2, ABCA1, NQO2, ZNF132, DPT, GPER1, EP300, INPP5K, SKIC2, SOX11, HCG4B, PKP3, HLA-DMA, IGFBP1, FERRY3,
CAV1, CDC42EP1, ITGBL1, LOXL2, PRCP, TMEM97, DPYD, CAPZA2, DNAH6, CLN3, STK10, ALDOB, ADAMTS8, CHRM5, APOE, REEP4, TCF12, PTK2B, HTR3A, B9D2, BABAM2, JMJD7, SYNGR3, NUP93, CDC45,
ISL1, DNAI2, DNAJC4, EHD1, LRFN4, CDK5R1, TENT4A, PKLR, FLJ42627, HS3ST1, SPAG7, CEP72, EPOR, BMP1, ATP5MJ, BNC2, ACTL7A, EDA2R, CTF1, DPYSL4, RNASET2, TBC1D9, IGFBP2, DSCR4, HEMK1,
CDC14A, EDDM3B, CDC14B, ACTB, VWA7, PDIA6, ABCD3, CCNA2, ANP32E, CCHCR1, PLCE1, PPID, FOXRED2, CREB1, DFFB, ABCA5, CBLL1, IQCH, AASS, SLC2A6, ADAMTS7, NRF1, DNAJC6, TCP11L1, C11orf71,
RPA1, CREBBP, PAX8

Down-regulated or lower (157):
AAGAB, ABCC1, ACOT7, ACOX1, ACSL3, ACSL5, ACSM1, ACTR5, ADAM17, AGFG1, AK2, AK4, AKTIP, ALDOA, AMD1, AMH, ANAPC5, ANKRD36BP2, ANO3, ANXA2P3, ANXA5, AP4S1, APAF1, APBA2, ARHGDIB,
ARPC5, ART3, ASAP3, ASB1, ASIC1, ATP2A3, ATP5MJ, ATP6V1D, AURKA, BAD, BID, BTN3A1, C2CD2, CALM3, CALY, CAPNS1, CASP3, CBLB, CCT5, CD80, CD86, CDKL5, CDKN1A, CDS1, CENPA,
CENPC, CHCHD7, CHIC2, CIB2, CLDN9, CMPK1, CNIH1, CNOT3, CNOT4, CNOT7, CNOT8, COL5A1, CPNE3, CR2, CSNK2A2, CTNND1, CTTN, CYP2C9, DAXX, DBN1, DICER1, DSP, DUSP3, DZIP3, E2F3,
EED, EFCAB14, EGFR, EIF1, EIF3K, ELK4, EML3, ESRRA, FABP7, FBN2, FCMR, FHL1, FKBP1A, FKBP4, FTSJ1, FUBP1, GABRQ, GFI1B, GNA11, GPATCH3, GPR25, GRAMD4, GRIK5, GRK3, GUCA2B,
HFE, HIF3A, HLA-DRB6, HNRNPH2, HNRNPH3, IFI44L, IGSF3, IL16, IL27RA, KCNK15, KCTD14, LAMA4, LAMC3, LILRB3, LSR, MAPK9, ME2, MFNG, MICALL1, MSH6, MYL9, NGRN, NIBAN1, NNT, NR0B1,
NR0B2, ODR4, OXCT1, PAICS, PIK3C2B, PIK3R3, PIN1P1, PLEKHH3, PPFIBP2, PRAMEF11, PRKACA, PROS1, PSME1, PSME2, PSMG1, PTK2, RECK, RMDN3, RRN3, SMNDC1, TARBP1, TIMM17B, TMEM242, TSLIG2, UBE2L6,
UBE3C, ULK2, WNT6, ZC2HC1C, ZMYM2, ZNF10, ZNF862
